Organism: Homo sapiens
Source: Harmonizome dataset LINCS L1000 CMAP Chemical Perturbation Consensus Signatures
Set type: small molecule perturbation
Association: gene-small molecule associations by differential expression of gene following small molecule perturbation
Measurement: gene expression by L1000 assay

Decreased expression (1):
RPS4Y1

Gene list: JAS07-005
